CPC014 SKB 24H-BRD-A11702965-10.0
Homo sapiens, Enrichr library LINCS L1000 Chem Pert

Set type: genes differentially expressed after treatment with a drug or compound
Resource: https://clue.io/

Up-regulated or higher (66):
NPR3, INE1, GPRASP3, GYG2, OLFML2B, KLHL26, NEU2, NUFIP1, ANK2, KIF18B, ATOSB, TAF6, ITGA2B, CDK10, ATXN10, CDC40, ATP5PO, CHML, ESR1, PRKCI, KIF17, NR0B1, GNAI3, CD40, LAMB1,
IREB2, ECEL1, PTPRJ, NBR1, KCND3, CCND1, AKIRIN2-AS1, CCND2, DCAF11, DIMT1, CAND1, ARHGAP19, TMEM106C, ANAPC5, KIRREL1, LILRB3, KCNJ12, PARM1, HIF1A, APOA1, SHTN1, CNDP2, UBOX5, TG, PPAN,
DSP, CLCNKB, PRL, CASQ1, DUSP11, MEIS3P1, C6orf62, AKR1A1, NPAS2, ATP6V0A1, ZNF148, NUP42, DPT, ELK4, HSPG2, IFT20

Down-regulated or lower (87):
CAPNS1 ADH5 CENPC CEACAM5 SORBS3 ATXN7L1 CALM1 DPYD CNOT4 CDK9 CADM3 PSMD2 DYNC2LI1 PPAT HEMK1 ICAM1 LILRB2 HEG1 COL4A3 ZSWIM1 CHM ABCA2 CEACAM6 MAPKAPK5-AS1 NOP14-AS1
CASP3 HHEX CFAP410 METRN GPC1 ASAP3 RAI14 ABAT APOE TIMP2 EIF4A1 GDPD5 CCL18 STAT3 CAPRIN1 FAH RRP8 DNAJC4 IFNA2 COL8A1 CLASP2 HOXD11 FOXA2 FOXG1 PUM2
HFE PTK2B TMEM109 MRPS2 ZSCAN5A HSD17B11 TCERG1 ESRRA GYS1 BCR CNOT6 CREB1 IMPDH1 GMFB HOOK1 PRDX6 ABCG1 AMACR CACNB1 ZWILCH DHRS2 LHX1 SGCB CLEC7A SLC25A14
DHX29 ASPH AGL PSMC6 CHIC2 RAB11B CES2 GRM1 EML3 AMDHD2 DNAH17 RAB3GAP1
